Organism: Homo sapiens
Source: Harmonizome dataset RummaGEO Gene Perturbation Signatures
Set type: gene perturbation
Association: gene-gene perturbation associations by differential expression of genes across RNA-seq samples from NCBI GEO
Measurement: gene expression by RNA-seq

Increased expression (907):
COG5, MARK1, TTLL11, ARHGEF7, SNAI2, RTL3, SLAMF8, TPM4, CHST15, ELL2, H2BC3, NDEL1, ADAM23, RPGR, POLH, UQCC1, UNC5B, NOCT, GPATCH2L, WDR91, GYPC, NEGR1, SYN3, F2RL1, CPXM2,
HOMER2, INPP5A, SPDYA, PPP2R2D, POGLUT3, SEPTIN10, PRKAB1, TARS3, POLE4, TAF2, VPS13B, GRK5, USO1, SFXN2, CDH2, DMTF1, ZNG1E, EOLA1, SHPRH, MID2, SLC20A1, NAF1, BIRC6, TOX, ZDHHC6,
GRID1, GALNT5, ZDHHC14, GOLGA8F, SLC25A32, RORA, TBC1D2, SERPINA1, LMO7, CD274, MCMBP, MON2, RCSD1, PLEKHA3, RASSF4, CALU, SAMD3, MAMLD1, ASAP2, ACER3, PXDN, DTNA, NRIP3, ALG9, BCAP31,
TCTN3, ZNF521, EXPH5, MDGA2, CALD1, GPC5, NSD2, MFSD2A, UBASH3B, HYCC1, SLC35B4, UBAP1L, TAGLN, YIPF5, MFAP3L, TFRC, ENTPD7, GOLT1A, PARVA, CCDC150, FAM204A, IFRD1, ZNF275, UGT1A7, PDE8A,
AK5, ACSL1, ERVFRD-1, ACTG2, SLC13A3, ARHGAP15, CXCL8, ATP6AP1, CD163L1, SKA3, ACRV1, CMC4, ZNF586, ZNF761, EPB41L3, BORA, IL18R1, EIF2AK3, MRPL33, GOLGA3, TMLHE, TANGO2, DDI2, TCIM, ACSM2A,
PCDHGB7, SPANXN1, NBPF20, PTCHD4, NAA10, UBE2G2, MGLL, FABP5, ZNF649, CCN2, GOLGA8B, CDC42EP3, TUBGCP5, ARHGAP19, CKAP4, MCFD2, SLC1A4, THBD, ZNF43, CCNQ, TNFAIP3, FPR3, SPATA18, FYRD1, PCM1,
AGAP6, PELI2, DGCR8, IDO1, NHLH2, BTRC, LYAR, OR10H1, GCSAM, HPS4, PAPPA2, EDA2R, STX12, MAP3K20, MTERF3, RAD50, MAP4K4, UFD1, CD59, ZHX2, FBXO39, CLEC4E, ZC3H12C, CREB3L2, KIAA1328,
PCDH9, ZNF485, LHX4, NALCN, CENPU, DDX3Y, POC1B, SPTBN1, UTY, STAMBPL1, GK3, RABGEF1, COG6, RANBP1, ZNF398, MID1IP1, HDGFL3, INO80D, PCSK7, AMIGO2, ADO, PDXDC1, KMT2A, CTAGE8, ACTC1,
AP3M2, ARHGAP22, MYLK4, SMAGP, OR10G3, INSYN2B, APLF, CYFIP1, ITGA11, OR4K17, SMYD2, CLCN4, RBM28, XRCC2, ATRNL1, GOLGA7B, ARHGEF5, CEP120, RAB27A, NDUFAF6, PIP4P2, MTDH, DNAH5, OR2A7, ZNF93,
ALDH18A1, ARSG, SLTM, UPK1B, TGFA, TRIM61, RAC2, NDUFV3, BRIP1, NUTM2E, PITPNC1, F2RL2, HECTD2, PDCD1LG2, INSYN1, PLCL1, TMEM117, EZH2, REXO2, GPLD1, GFRA2, COG3, SCARF2, TMEM131, AK4,
PLP2, DOCK9, RAPGEF3, TNNC1, TP53BP2, PRLR, FAM216A, TACC1, OSBPL6, SNAP29, PRKAR2B, CCDC38, B3GLCT, DENND11, SORCS2, PID1, SEPTIN11, EDRF1, SELENOP, MTHFD2, TBL2, SERPINB8, ARFGAP3, DHRSX, ISM1,
SLC25A27, TCF19, CDH13, CKAP2L, COL1A2, NLGN4Y, ZNF850, ADGRG2, GLDC, FOXD1, ENOX1, ANKRD36, LONRF3, ZNF140, DSPP, RHEB, TLR4, LRRC32, MGAT5, DUS4L-BCAP29, TFCP2, CRYBG3, CPAMD8, NWD2, OLFML2B,
LHFPL6, HIVEP2, SPRN, KLHL14, OTUD6B, ZPR1, CPAP, GABRB2, C3orf52, STT3A, NEDD4, DNAJC9, PGM3, NHSL1, SIGLEC6, TOX4, MSLN, UFM1, CPED1, RELL1, SLC7A2, PTDSS1, ARHGEF35, NTNG2, GDI1,
STOM, TMTC2, ZNF432, CPLANE1, LNP1, NUDT13, ADAMTS9, TNF, JAM2, ERV3-1, NCOA4, RPS6KA5, FAM50A, CAPN14, TGOLN2, NCOR2, TLCD5, MECP2, CDKL5, FRA10AC1, KIRREL3, EEF1AKMT3, REV1, PRNP, SLFN13,
TXNRD2, AP1S2, MAOA, CETN2, INHBB, GPR3, CPA6, CDC45, SLC22A15, RPP30, ITFG2, SAMD5, ITPRID2, CHST2, PDLIM5, POFUT1, MTHFD2L, NDUFAF2, ZC3H8, DNMBP, SPDYE5, CDPF1, HECTD4, BLCAP, MSH6,
CYTIP, GADD45A, PLEK, CADM1, TAF12, PURA, ANTXR2, TOP3B, SLC24A1, PTPRZ1, ATF4, USP53, ZNF26, CDK1, RPL15, SATB2, HMGA2, CHSY1, GTSE1, FKBP7, LZTR1, ARFGEF3, ATAD1, NDNF, CCDC93,
CEP41, ERMN, BICD1, DNAJB6, GRIK4, RPAP2, ZFY, COL13A1, PTPRN2, ZNF829, UACA, GJA3, WDFY2, CASP3, H2BC9, NELL2, ZNF621, PPM1F, CFH, ITGB8, DPYSL4, ADAMTS16, OR4F15, SPRY2, ECE1,
KRABD4, BTG1, PDCD11, FLG, UCHL1, ZNF655, SRF, FRY, CUL1, STYK1, TMEM45B, GPR155, TAF1A, EGFL6, CASK, PNO1, RND3, PLCL2, MAN2A1, TMEM192, RAPGEF2, ABHD11, EPB41L4B, UPF3A, FBN1,
SAMSN1, IGF2, ZNF736, RRM2, GABRA5, TGFB1I1, BCS1L, SPON1, HTR2B, PLEKHO1, ETS1, UAP1, VSIG10, POLR3A, RYR3, DHDDS, USP9Y, RBM48, NGF, GNG11, LRRC4, KLHL2, SS18, NLRP3, ANKRD44,
BTAF1, REEP3, ZNF202, PPIF, POLR3D, GUCY2C, CLDN1, TDP1, ZCCHC9, C5AR1, SLC12A2, STC2, ZNF697, WDFY1, HOXD4, RAPH1, CXXC4, SPOCD1, ARPC2, PKIA, ZNF665, STXBP5, ZNF789, INHBA, PRTG,
CNRIP1, ENPEP, PIGY, SPAG1, SAMD4A, UBE2F, CORO2B, RTL10, ZNF486, LCK, PERP, ACTR3, NOP14, WEE1, KLHDC10, MKI67, CEP152, EREG, PAX8, EIF2AK4, RGMB, SELENOS, DDB2, JHY, SLC1A3,
CCDC81, EML1, CCSAP, CCL11, DLX2, ACVR1, STN1, LZTS1, LPP, SNAP25, TMEM47, AFF2, REL, SSR4, ASAH1, HMGB3, BUB3, DIAPH3, OR6F1, DESI2, RNLS, SLC16A1, RGS20, LY6G5B, FIBCD1,
KDM7A, KLRC1, FGF1, BAIAP2L1, LYVE1, NCAPG2, HERC4, RGPD8, KDELR3, MSRB3, RECQL, CCNJ, SKAP1, SACK1E, CSMD2, TMEM214, SLITRK2, NRG1, PHETA2, NHSL2, FHL2, TMEM26, CALM1, C6orf141, KIF2C,
NAV3, TMIE, CDH20, DDX10, FASN, TREML2, PLK3, LIMK2, SH3PXD2A, OAT, CAMK2D, RINT1, CAPRIN2, MPP4, RCBTB2, NOSTRIN, FSBP, B4GALT6, PPA1, BIRC2, MFSD6, ZNF674, PTPN20, COPZ2, PCDHGC5,
VEPH1, GNRHR, NRBF2, CFLAR, BLM, SLF2, UCN2, DIXDC1, STK24, FOXO1, SBDS, KCTD10, FOXG1, IGFBP7, NFKBIZ, EXOSC8, HAUS7, FIGN, BAHCC1, CAMK4, PSMD14, SPIRE1, CSPP1, ARL2BP, ZFAND1,
REPS2, IL17RA, BID, SYTL3, DPYS, AKAP9, XBP1, KCNMA1, KIF11, HYOU1, SMG1, KDM5D, DIS3, EIF1AY, GRIA4, ATP2B1, ZNF394, TPCN1, IRS1, MAST4, CEP83, UBE3D, C5orf46, PTPRM, OSBPL1A,
CRACD, EVA1A, TIMM23B, CFTR, ZNF616, FNIP2, TRNT1, SND1, AKR1C8, LPXN, NOM1, PDGFC, FOXD4L5, STK39, SPRYD7, GCC1, PABPC1, NIPAL2, ARHGDIB, PLEK2, P3H1, H3C7, IER3, ITPRIP, ACVR1C,
KCNJ15, AEN, PTX3, NPIPB13, PYURF, SRPK1, PRKAG2, PAG1, DNTTIP1, PPP1R14C, KLHL42, NOPCHAP1, NYAP2, NOL10, SHLD2, MDFIC, FRMD6, ENTPD4, PAXIP1, GPX8, FAM3A, ANKRD1, TRMU, VSIG2, GNB1L,
HPCAL1, NBPF8, OSBPL3, RPS4Y1, ASAP1, AFF3, LRP12, TNS1, IL6, RAD54B, SHISAL1, IGSF5, SGCB, SYNGAP1, PTPN18, FMN1, NUTM2D, ESYT2, IRF6, HIRA, CACNA2D1, SEMA3C, PDPK1, CSNK1E, PRDM10,
POLR1G, SCG5, C2CD2L, KIFBP, CRACR2A, EML4, URGCP-MRPS24, DSCC1, COMT, SEC24A, C1orf21, LCT, CD83, SPRY4, DYNC1I1, MARCHF3, HSD17B2, TMEM185A, ULK2, DLX6, SLK, ERLEC1, RD3, UBE2C, ZNF460,
DERL1, TAS2R3, ZNF250, PPIL2, FRG2C, ATM, DNAJC3, MFAP5, TTC21B, SPDYE10, MYH9, IMPDH1, CSMD3, AZIN2, AGAP9, PLAU, TMEM71, DNAJC25, DEPTOR, KLRF1, TRIM55, STAMBP, IRF2-DT, CRKL, ZFP3,
KRIT1, VSIG1, GPR75, ANKRD36C, C4orf46, RAB32, TSLIG3A, SCO2, MYADML2, GLIPR1, POLR2J3, STAP1, CALML4, PCDHGC3, WIPI1, DCAF17, CSF2RB, KALRN, CKAP2, PLIN4, PITHD1, CD101, CHD1L, UBE2E3, POFUT4,
HTR7, METAP2, WNT9B, ARHGAP32, IDS, GSG1L, SNX19, GRAMD2B, MYCBP2, NEK1, H1-5, KCNRG, TCEA3, CHEK1, ZNF251, ERLIN1, INTS6, NBPF12, TMEM39A, MOGAT3, TRIM9, ACTA2, KCTD7, TGM2, TXNDC15,
ASB5, TBC1D31, HJURP, BCL2A1, PDE4DIP, PLEKHG1, MAMDC2, KLF6, AOX1, MTM1, INTS10, SLC10A3, ARL3, DUSP7, GGCX, FOXI2, PEX5L, TCHP, TMEM165, ALMS1, DGKI, DAW1, AASDHPPT, IKBKG, MED15,
MYO1B, TAC4, RPGRIP1L, VKORC1L1, RRM2B, NKX2-1, STK32C, DUSP5, PIWIL4, MSANTD2, ETFDH, GALNT3, MAPK8IP2, ZNF22, EEF1AKMT1, CD84, CABLES2, TPM1, FAR2, UBL4A, PTPRE, ATAT1, CAPN2, PTS, FLNA,
TMEM158, MARVELD1, TACR1, SNX31, FGF5, ZNF185, LRRC34, LIMS3, CSGALNACT2, PDE10A, PPP4R4, IGF2BP2, ORMDL1, IQCB1, MMP16, STX2, PI4KA, CDCA7, CA5B, KCNQ5, MTHFD1L, PLGLB1, MAGI2, LRRC8C, SESTD1,
CCDC186, CRYGS, ITPR2, EOLA2, MTBP, VDAC2, DLX1

Decreased expression (977):
S100A4, PER3, ZNF214, PABPC4L, ZYG11A, MSRA, NR1D1, H6PD, SPAG9, SV2A, ROGDI, FBP1, EPN3, ORMDL3, UNC13B, MYORG, PHF21B, GRIPAP1, VAT1, SLC29A2, UFSP2, TLE5, EPOP, NLRP2, GALM,
CYP2S1, FLOT2, PITRM1, ALDH1L2, TMEM219, HSPA1A, ZNRF2, FBF1, REEP6, MTMR1, TKFC, PGM2L1, WBP2, CYP4F12, APBB1, COX19, CHST9, NPPC, RDM1, FCHO1, SHH, NPAS2, TMT1B, IER5L, ZNF726,
FDFT1, CRLF3, AOPEP, TAPBPL, LYPD6, ASAP3, IL10RB, HPSE, POU3F3, MBTD1, MRPL10, TMC6, IRF2BPL, TMEM98, SCNN1A, MFHAS1, PCDH10, CPT1C, TUBG1, SGSH, CRISPLD2, CD74, ZNF589, ABI3, RAB29,
KLHL13, TTYH2, CCZ1B, BCAM, DHDH, PLCD3, SPOP, LIPE, NEURL1B, ANO8, RUNDC1, DAB2IP, PEX12, PCDHGB5, SBK3, HOOK2, PRAC2, RNF144A, DOCK3, SMUG1, ITGB4, ABTB3, FBXO44, PSMD11, ADAMTS12,
DBNL, HNRNPLL, PRSS12, ADAM19, CDK5RAP3, SHISA9, ITIH5, SPIRE2, ATXN7L3, RAB3IL1, SPINT2, IFT20, SMOX, NES, CYB5A, PADI3, CCNB3, DAGLB, RASSF10, MATCAP2, UAP1L1, ZNF316, GPR160, SLC2A12, MCPH1,
ELF3, STRADA, CLBA1, TNS3, CDHR1, CUL9, ZNF423, ATP8B2, EME1, POMGNT2, HOXA7, NOD1, MXRA8, FBXO25, PIP4K2B, GABRB3, SLC12A7, MAP2K6, EFEMP2, COL6A2, PTGER2, C20orf96, DOCK6, THY1, DHX40,
PCSK5, STON1, KRT10, ABHD16A, RBPMS2, NUP210, RNF138, COL26A1, CHRNA5, MEIKIN, SH2D3A, MAGEF1, PLPP2, CA13, FAM89A, MAGEA1, MEX3A, CIRBP, SELPLG, WNT3, CBX7, SETBP1, SULT1A1, FBXL20, FRK,
ETV1, CARHSP1, WIPF1, CYP26A1, PCGF2, C1orf56, MARCKS, MAGED4, ZFP90, VPS16, SPEG, CUEDC1, IRAK1BP1, PLD3, DHX8, BRD3OS, SPCS1, LAYN, HINT2, SPACA9, ACBD4, TRAPPC11, SIRT3, TMEM200C, CLU,
PPP1R9B, PCOLCE2, ZDHHC4, PCDHB8, MIF4GD, TNNT1, C11orf16, ADAMTSL4, MAGEC2, ACADS, NLGN4X, BAK1, PEPD, SNRPN, ANAPC11, GKAP1, ABCA3, ETNK2, SNX11, TSPAN6, NOXA1, PRSS21, LASP1, SUSD1, DLGAP2,
NAGPA, DVL2, INTS15, SLC16A2, CWC25, SFMBT2, RTN3, ST6GALNAC6, PIGS, THAP11, SLC23A1, AMDHD2, OBSL1, COX14, TFR2, ZNF285, LLGL1, WDR37, TMEM254, DCAKD, PYCARD, AMIGO1, ERBB2, PIGZ, DNMT3A,
SNRPB, GYG2, S1PR2, EZH1, RRAGD, SELENBP1, ZNF362, HSBP1L1, RAD51C, DBF4B, PLA2R1, MSL1, MYO19, KPNA7, VSIR, SLC27A3, GRB10, ARSD, TOM1L1, ZNF324B, RNF145, COA3, NT5C, NR0B1, G6PC3,
EFNB1, PLAAT4, NME4, PARD6G, COQ8A, ATP5MC1, GSTT1, DNAAF11, RGL3, PNPLA3, GALNT12, NPTXR, ABHD15, C14orf132, SDHC, THRA, ZNF687, PSMB3, WHRN, KSR1, IL7, ZDHHC2, MACROD2, CLDN23, CDS2,
LYRM9, NDUFB11, DNAAF3, CCN3, GATA6, RETREG3, PTPRH, COL11A1, NPRL3, FAM222B, SKIC2, CELSR2, AOAH, WWC2, SRPX2, NMU, CCDC106, CES3, SLC1A7, POLD4, RASSF9, DOCK11, SLC1A1, ATP7B, SDR42E1,
PLA2G15, NACAD, PBXIP1, SLC7A7, INPP5J, ZNF554, TRABD2A, TMEM139, CTSH, GRN, DTX4, AFMID, MAPK3, TSPAN15, PODXL2, NEIL3, SOD3, GALK1, ICAM5, ISLR, FZD2, PTGIS, UNK, COL1A1, GPR137B,
PLEKHM1, PTGR1, CRB2, PIGO, SLC26A11, LPCAT3, IL15RA, TBC1D3L, NFE2L1, PNKD, SUMF2, SLC46A1, COL12A1, MRI1, ID4, NPEPPS, BLVRB, HOXA11, PSMA2, SAMD11, ADCY7, MSI2, OGFOD3, CFAP97, FLT4,
ADAP2, STAT6, HACD1, ISL2, CYP2U1, METTL23, GNG4, TOR1B, FRRS1, SUGCT, HAS3, MACROD1, ATPAF2, CFAP251, FKBP1B, TBKBP1, ANKRD37, PHF12, IRF5, EPN2, MYOM3, RNF122, C10orf90, NPR1, NDRG4,
MAGEA6, SARM1, C19orf33, ZNF257, TMEM256, PLXND1, SLC44A2, FOXK1, RALGAPA2, PRKCZ, FAM117A, FGD6, TDRKH, PROS1, DRC4, TP53I13, ID1, VSIG10L, RECQL5, KIAA1671, KLHDC8B, LEF1, SEC61A2, HOXC13, AFAP1L2,
ARHGEF3, NCOA3, SDSL, ZC4H2, PRTFDC1, ZMYM3, ZNF821, HLA-DMA, ZBTB47, CYTH3, ACP2, PCTP, B3GALNT1, ARSI, TEF, TRIM32, TRPT1, PLPPR3, TPCN2, MED12, TRAM1L1, OR51B5, COL9A2, EHD2, NPBWR1,
TACSTD2, MKS1, MLXIPL, CGB3, STAT5B, EPHB4, KLHL7, CCDC24, ACVR2B, SLC9A7, ANKRD7, PDK4, GGA3, PPFIA3, ERAL1, UBE2Z, TMEM9, CELF2, EGFR, SUZ12, S100A2, PSMD3, IFNLR1, PPP1R37, CPEB1,
DDR1, SYT1, SLC43A1, RWDD4, PLEKHH2, FGFBP1, ACTR3C, ZNF444, PLXDC2, BRINP1, NHERF2, EHMT2, PLEKHA7, STAT5A, SPAAR, PKN3, SMIM44, TMED4, ZNF415, HOXA5, MTMR9, LUC7L3, GPRIN3, RANBP17, C11orf86,
MMP15, RASAL1, ZNF652, GAA, PICK1, DCTD, PRR5L, ARHGEF10, IL27RA, OCEL1, MED25, WASF3, HOXB6, PHLDB3, DYNLL2, DLL3, MPP2, PPIC, ZMAT1, FBXW9, NINL, TUSC3, HECW1, HEATR6, CADM4,
FAT2, FBXO6, DLX4, TRO, C2CD4C, SLC25A23, WBP1, SPATC1L, ARHGEF9, NBR1, P2RY2, MRPL53, SUPT6H, CDKN1C, SYTL4, PAGE5, RTL8B, SSH2, TBCD, FHIP1B, NMT2, SCARA3, LSR, NKIRAS2, URGCP,
SLC22A23, ACSF2, GPIHBP1, PLCD1, AUTS2, VWDE, CYTH1, ALPP, ST6GAL2, SCAMP5, ZNHIT3, TLCD2, HCN3, HSPA2, RAG1, GAREM2, ZNF503, SUOX, MINDY4, TMEM102, LRRC37A2, ADGRG1, PRRG4, RARRES2, PLAAT2,
GPRASP2, WDR72, COLGALT2, CABYR, SACK1G, RNF212, SLC2A10, GOLGA8H, ARHGAP39, CLN3, EPHB6, HOXA1, GRK3, PDPN, MISO1, EPB41L4A, DOCK10, ZNF620, EIF4E3, CDKN2AIP, UPK3B, ANGEL1, MYOM2, BRCA1, INPP5B,
ADAMTSL3, ABCG2, MED11, DNAAF5, PIH1D1, PCDHB13, KY, MYO1D, TMEM37, HS3ST1, TAF15, FLCN, UBAC2, CREB3L1, RIMS3, TMEM53, ZC3H12B, HOXA2, MRPS24, SLC12A6, VPS37A, FBXL7, BICDL1, SUPT4H1, ANTXR1,
TDRD9, SNTG1, TCTN2, NRP1, KCTD2, AKAP8L, GSTZ1, SOX13, PFKFB3, ZNF385D, FRG1, TM4SF19, MYRF, TMEM97, CHN1, ODAD4, CHTF8, PIK3C2B, NF1, HEXIM2, IQCE, CACFD1, FCGRT, NFIB, CALHM3,
TEX15, DECR2, SNX10, P2RX5, PRAME, STAT3, TRIM47, PAQR9, SGSM2, MEST, NR4A1, CSPG4, TNKS, RPA3, SCRN2, AGPAT5, NCKIPSD, TUT1, DNM1, ZNF747, ALDH3B1, HOXB5, GLMP, TLR3, TRIM37,
SLC16A5, SMG8, GOSR1, MTMR4, XYLT2, APH1B, NIPSNAP2, FAT1, OSBPL7, TRPM4, CT55, C17orf58, SOAT2, SYNGR4, DHRS11, SPSB1, MUC3B, CTSV, SNX25, SLC38A5, CDC42EP4, MTHFR, ESYT3, ADCY6, FZD4,
FAM241B, PABPC5, MINDY1, HOXB13, KIAA0040, ARL4D, CAMK2N1, CFAP46, SDF2, ZNF585B, VPS35L, ASPNAT, PSMB10, LPAR5, AQP4, PGPEP1, LRRC75B, TNRC6C, CYP4V2, COL21A1, IGFBP6, LRP5, COXFA4, USH1C, CELSR3,
CYP24A1, SP8, SMAD7, MTFP1, CACNG4, VWA5A, RHBDL2, ATP5MC3, KAT7, DYNC2I2, HDX, ARHGAP23, FAM234B, ZNF610, COASY, RCAN3, SLC68A1, ZNF579, ANKRD6, LCTL, TRIM65, KLF4, GCNT3, ECHDC2, PLIN3,
TNFSF12, LARGE1, ICA1, EEPD1, CEBPA, TUBA1A, DHTKD1, SH3GL3, TRNAU1AP, HEXIM1, GJD3, ALDH6A1, PLAAT3, TTLL3, EPHB2, D2HGDH, EVL, ZSCAN18, NEIL2, ZBTB46, TNFSF13, ADAMTS10, HDAC5, CLIC3, KCNK6,
LRFN3, H2AC19, PCDHB16, MSX2, PAQR8, COL4A5, WIPF2, HOXB4, ERI1, KAT2A, EPB41L1, MED24, LOC102724560, SLC35B1, TSPY10, PMVK, PYGO1, GDPD1, DSC3, CTHRC1, WDR31, PRKAA2, SLC35G2, OLFML2A, MINK1,
SLC12A8, SNF8, METAP1, SLC18B1, KLHL11, CACNB3, MLLT6, MRPL41, HOXB8, LGMN, THBS3, SIRT4, GSTM3, ZER1, PGAP3, VNN2, S100A3, STARD3, TP73, SLC25A35, TAOK1, CASC3, MARCHF8, LINGO2, CFI,
TP53I11, PLCH1, MANSC1, SAV1, FOXL2, F11R, ZBTB5, ZNF837, SURF1, TMEM101, ZNF284, OBSCN, PPL, SLC67A1, GUCA1B, SYK, TRA2A, MROH2A, OXLD1, PCSK9, UNC13D, PAIP2B, PAGE2, ZNF207, AGA,
DNASE2, LRCH2, MTSS2, PIKFYVE, ZNF483, FN3K, NAP1L2, RFFL, ARL14EPL, NFIA, PTPN6, FAM47E-STBD1, L3MBTL1, SPAG5, SEMA3B, ZNF596, SHOX2, ATP6V0A1, CTDSP2, GPRC5C, RHOD, TMUB2, CYP4F11, MAGEB6, CHAD,
BTBD8, GXYLT2, GSN, NUFIP2, PROC, IFI30, ZDHHC23, PODXL, ENPP4, SLFN11, GCH1, GET4, SH3TC1, TUBG2, LRFN1, PTPRS, CCNJL, MYO15B, RAD9A, EVI5L, KANSL1, EGFL7, HDHD3, HSPA1B, CDK18,
SH2B2, EBF3, ARSL, KIF18B, CISD3, FNDC4, RIC1, ZNF385A, PAX9, NAGLU, ZNF426, FAM53B, RARA, PTRH2, POMT1, FMNL1, SUN1, STEAP2, CALCOCO2, SYBU, SLC12A3, MYO5C, MYO18A, TENM3, BDH2,
ACSS1, ZDHHC1, AGAP2, CHD3, ECHDC3, HSD17B4, FOXO4, ERICH1, MARCO, FCGBP, CLN8, CHLSN, STOX2, GIPR, CREB3L4, ACSM5, FGFR1, COX11, MICB, XYLT1, CIB2, NDN, FAM120AOS, MGMT, TMEM63C,
RAB34, SCPEP1, SLC25A4, STRA6, DENND4B, HSD11B1L, TENM1, CNST, MAP4K2, PDK2, DBNDD2, MUC13, HEXD, PRPF38B, BORCS7, MAPT, ANKRD29, SPATA20, CYBC1, ENDOD1, FCHSD1, KLHL24, NTN1, ZNF558, VHL,
FAAH2, TOB1

Gene set: GSE223893_4_v_9_setd2_human
786 0 setd2 wt cell dac100nm renal line clear carcinoma vs 786 0 setd2 ko cell dac100nm+bmn10nm renal line clear carcinoma (RummaGEO, )
Study: GSE223893
Link: https://rummageo.com/term-search?q=GSE223893
